# JUN

Organism: Homo sapiens
Source: Harmonizome dataset LINCS L1000 CMAP CRISPR Knockout Consensus Signatures
Set type: gene perturbation
Association: gene-gene associations by differential expression of gene A following perturbation of gene B
Measurement: gene expression by L1000 assay

jun proto-oncogene. This gene is the putative transforming gene of avian sarcoma virus 17. It encodes a protein which is highly similar to the viral protein, and which interacts directly with specific target DNA sequences to regulate gene expression. This gene is intronless and is mapped to 1p32-p31, a chromosomal region involved in both translocations and deletions in human malignancies. [provided by RefSeq, Jul 2008] (NCBI Entrez Gene Database, 3725)

Increased expression (250):
PROM1, IFI27, POSTN, FABP4, ST3GAL5, AKR1B10, DNAJA3, LGALS3BP, CYTL1, IGFBP2, FCGBP, EGR1, SPRY1, TENT5A, COL4A1, PLXND1, CCL2, OLFML2A, CCNA2, ACTA2, HLA-B, DUSP6, ALDH1A1, GPX2, TFPI2,
HSPA5, ID1, SYNM, GNAS, CFB, TAP1, PSMB8, IFITM1, SLC27A3, SLC2A10, COL15A1, RGS16, AQP1, STAT1, G6PD, PTGS2, MBNL2, NID1, CXCL2, HSPA2, PSMB9, UGT2B28, IRS2, COG7, IFI6,
GPRC5B, CREG1, UBE2L6, HSPA1A, IKBKE, SOBP, RHOBTB3, F3, HLA-F, MXRA5, TPM1, PODXL, ATP9A, CTSA, ERBB2, ACTG2, RFTN1, NEAT1, CXCL8, NPIPB3, LAMC1, C3, GANAB, ABCC3, CP,
C1S, PIP, MTUS1, IER5, LAMA4, TNFRSF21, TNFSF10, TFPI, HERC6, TIMP1, CEBPB, MGP, APOD, MRC2, FSTL1, LAMB1, HLA-C, HES1, RPN2, BTN3A3, ITM2A, AMIGO2, CHI3L1, IFITM3, TAGLN,
FKBP11, TAPBP, ISG15, IL6, APOLD1, BTN3A2, RNASET2, SORL1, ADGRF5, CD34, ROBO1, TGOLN2, A2M, AKR1C2, CX3CL1, S100P, CHI3L2, NUPR1, SLPI, AKR1C3, CRABP1, BST2, CASP8, OXA1L, PXDN,
ZNF91, ASS1, TRIM14, CA2, ELF5, JUN, COL9A3, SLC12A2, SPP1, PLXDC1, ANGPT2, ZC3H11A, DNAJC12, ATP1A1, NEDD9, CMAHP, SLC7A5, MLLT11, PKD1P1, ASAH1, INHBB, PEG10, PMP22, SPRY4, MYH10,
GPI, IFI44L, ADGRG6, PAN2, CARHSP1, OSBPL10, HSD17B2, USP11, TNS3, IFIT3, GOLGA8A, SLC6A14, FOSB, CTSH, BAMBI, SGK1, LIMCH1, PLXNA1, H2BC5, ARHGEF40, CA12, FNDC3B, ERAP2, ZC3HAV1, GUSB,
AKR1C1, AZGP1, BCHE, SGCE, NUAK1, NPIPA1, TSPAN8, HMGCS1, AQP3, OAS3, PAPSS2, PDXDC1, DMD, WWC3, QPRT, GSDMB, PDGFD, ITPKB, BEX3, CCND3, KRT23, DMTF1, PGAP3, JUNB, IFI44,
SOD2, RGS1, MXRA7, BGN, MYO1B, MX2, TP53BP1, BTN3A1, IFIT1, GNE, HLA-E, ATP2A3, RELB, ERAP1, TRANK1, ABHD4, PDE4B, AGTR1, P4HB, SERPINH1, SULT1A1, SEMA5A, PYCARD, ENAH, GYPC,
PLVAP, PADI2, PPIC, VEGFA, SLC24A3, HMGCS2, PON3, LTF, HLA-G, ALAS1, C5, RBPMS, SOX4, PRPS2, GDF15, C1R, HOMER1, PLAAT4, CLEC2B, FNBP1, COCH, NKG7, UBA7, ERP29, BAX

Decreased expression (250):
LAMP5, BEX1, SPON1, GSTO1, GLIPR1, CD9, STEAP1, AHNAK2, ESR1, WASHC4, MAL, HOXB6, HOXC6, HOXB2, AOC1, NTS, SFN, LTBP1, SNAP25, REG1A, ME2, ADIRF, CXCL14, PDZK1, ACP3,
TBX3, SQOR, DNAJC6, MSLN, EPHB2, NEFH, CAPZA2, KRT6A, MKNK1, ARL3, LPXN, LDOC1, PAK1, CAMK2N1, UGCG, ILK, C7, ANPEP, FHOD3, SLC3A1, HMG20B, MTERF3, ST6GALNAC5, PLEKHF2, DCPH1,
G0S2, RGS4, CCK, LAMC2, VBP1, SMS, TNNT1, TCF21, SSBP2, STMN2, SORD, LY86, CEP15, TXNDC9, NDP, COPS7A, TBC1D9, RPS4Y1, THBS1, GINS2, SYT1, SUB1, GPX1, CTSZ, MGAM,
CDC42EP3, MRPL39, ENO2, KIF1B, DHDDS, S100A6, PEG3, S100A2, NBL1, RETREG1, MAMLD1, STMN1, SELENOP, PEA15, RBX1, PRKAG2, PPP3CB, TPM4, POLE2, NR2F1, SMTN, GLRX3, TLR4, RNF19B, RAI2,
LSR, MAPKAPK3, PRKAR2B, SDHAF3, NELL1, CRYM, CDC42, TIGAR, SHOX2, SLIT2, KRT19, COMMD8, HPF1, IRF8, GPRC5A, SPRR1B, KLK6, MRPL13, CCND2, EMP1, PAGE4, AP1S2, REG1B, SERPINA5, SERPINB2,
FRG1, RBBP8, BANK1, ADK, FAIM, FOXF1, BPGM, NIT2, KLK7, REG3A, RLIG1, TMEM126B, EREG, TCL1A, SELENOW, NAT1, PPP3CA, ZBTB18, RPA2, ADH5, ZC2HC1A, PDCD10, CHKB, RNF41, RAB23,
FIS1, GCA, PIN1, SLIRP, DEFA4, ELOVL6, ITGB1BP1, VRK1, YEATS4, ATP6V1D, SLC25A14, TMEM14A, S100A12, WWP1, CLNS1A, ABCC4, SRC, RHCG, SLC17A7, FBXO3, CETN2, IPO13, SELL, ENC1, NT5DC2,
CRYZ, DHRS9, NREP, TNFAIP8, RIMBP2, FKBP14, B3GNT2, MMP10, GNAO1, PSMD13, RPA3, MS4A6A, CLCA1, LSM1, SAMHD1, DPYSL3, S100A13, NEBL, KLF10, ELMO3, ARID4A, AMD1, NUDT2, NPEPPS, OLFM4,
PPID, LSM4, ANKS1B, NUDT21, AIMP1, ALDOB, BNIP3, RIMS3, POLR2L, MDFIC, HIGD1A, CCNA1, MRPL19, DACH1, SKP1, NCF2, FPR3, CPNE3, DDX52, NUDT11, CTNNAL1, CDC45, GNAI3, BBOX1, PDLIM7,
IL15, GET1, MYCBP, ETS2, DERA, ECI2, ACOT7, ACE2, TOX3, EFHD2, CHN1, BIN1, NAV3, SLC30A9, PAK1IP1, CDA, QDPR, ODC1, UPK1B, CCR2, UCHL1, MT1M, SSX2IP, CIAPIN1, ATP5IF1

Link: https://ncbi.nlm.nih.gov/gene/3725
